Set: CPC005 HA1E 24H-reserpine-10.0
Species: Homo sapiens
Database: Enrichr library LINCS L1000 Chem Pert
Set type: genes differentially expressed after treatment with a drug or compound
Resource: https://clue.io/

Up-regulated or higher (89):
- CASKIN2 (CASK interacting protein 2)
- KCND3 (potassium voltage-gated channel subfamily D member 3)
- PGGT1B (protein geranylgeranyltransferase type I subunit beta)
- H3C8 (H3 clustered histone 8)
- HS3ST3A1 (heparan sulfate-glucosamine 3-sulfotransferase 3A1)
- RAB5A (RAB5A, member RAS oncogene family)
- DNASE1L2 (deoxyribonuclease 1 like 2)
- DUSP7 (dual specificity phosphatase 7)
- C1QA (complement C1q A chain)
- KHSRP (KH-type splicing regulatory protein)
- CD84 (CD84 molecule)
- OPCML (opioid binding protein/cell adhesion molecule like)
- IFT81 (intraflagellar transport 81)
- RAP2A (RAP2A, member of RAS oncogene family)
- IFNA2 (interferon alpha 2)
- JAK3 (Janus kinase 3)
- ASB6 (ankyrin repeat and SOCS box containing 6)
- HSPG2 (heparan sulfate proteoglycan 2)
- GNA15 (G protein subunit alpha 15)
- FGFR2 (fibroblast growth factor receptor 2)
- KIR3DL1 (killer cell immunoglobulin like receptor, three Ig domains and long cytoplasmic tail 1)
- ABCA1 (ATP binding cassette subfamily A member 1)
- DCUN1D4 (defective in cullin neddylation 1 domain containing 4)
- G6PC2 (glucose-6-phosphatase catalytic subunit 2)
- CAT (catalase)
- GTPBP8 (GTP binding protein 8)
- GPATCH8 (G-patch domain containing 8)
- LARP1 (La ribonucleoprotein 1, translational regulator)
- DPT (dermatopontin)
- LHCGR (luteinizing hormone/choriogonadotropin receptor)
- TMT1A (thiol methyltransferase 1A)
- BMAL1 (basic helix-loop-helix ARNT like 1)
- HNRNPF (heterogeneous nuclear ribonucleoprotein F)
- ABCC3 (ATP binding cassette subfamily C member 3)
- CNOT1 (CCR4-NOT transcription complex subunit 1)
- IFT122 (intraflagellar transport 122)
- CACNA1G (calcium voltage-gated channel subunit alpha1 G)
- ATP6V0C (ATPase H+ transporting V0 subunit c)
- ITCH (itchy E3 ubiquitin protein ligase)
- KRT5 (keratin 5)
- ESR1 (estrogen receptor 1)
- DYRK2 (dual specificity tyrosine phosphorylation regulated kinase 2)
- OGT (O-linked N-acetylglucosamine (GlcNAc) transferase)
- SLC39A4 (solute carrier family 39 member 4)
- ATP2B2 (ATPase plasma membrane Ca2+ transporting 2)
- HMBS (hydroxymethylbilane synthase)
- SYNRG (synergin gamma)
- GGTLC1 (gamma-glutamyltransferase light chain 1)
- PEA15 (proliferation and apoptosis adaptor protein 15)
- RREB1 (ras responsive element binding protein 1)
- ITSN1 (intersectin 1)
- DDX3X (DEAD-box helicase 3 X-linked)
- NUDT7 (nudix hydrolase 7)
- GTF2H2B (general transcription factor IIH subunit 2B (pseudogene))
- ACOX1 (acyl-CoA oxidase 1)
- APOOL (apolipoprotein O like)
- LINC00115 (long independently transcribed non-coding RNA 115)
- AVIL (advillin)
- EPS15 (epidermal growth factor receptor pathway substrate 15)
- IL6ST (interleukin 6 cytokine family signal transducer)
- ASF1A (anti-silencing function 1A histone chaperone)
- P4HTM (prolyl 4-hydroxylase, transmembrane)
- AP2B1 (adaptor related protein complex 2 subunit beta 1)
- ALDH1L1 (aldehyde dehydrogenase 1 family member L1)
- PPP1R26 (protein phosphatase 1 regulatory subunit 26)
- ATRX (ATRX chromatin remodeler)
- TADA3 (transcriptional adaptor 3)
- PMVK (phosphomevalonate kinase)
- HNF4A (hepatocyte nuclear factor 4 alpha)
- ACO2 (aconitase 2)
- CPSF7 (cleavage and polyadenylation specific factor 7)
- FBXO11 (F-box protein 11)
- SNHG20 (small nucleolar RNA host gene 20)
- ASGR2 (asialoglycoprotein receptor 2)
- CAPZB (capping actin protein of muscle Z-line subunit beta)
- ARIH1 (ariadne RBR E3 ubiquitin protein ligase 1)
- PRPF18 (pre-mRNA processing factor 18)
- PRPF4 (pre-mRNA splicing tri-snRNP complex factor PRPF4)
- CCNB2 (cyclin B2)
- CNTFR (ciliary neurotrophic factor receptor)
- AGO2 (argonaute RISC catalytic component 2)
- ARMC6 (armadillo repeat containing 6)
- PTPRF (protein tyrosine phosphatase receptor type F)
- CEP76 (centrosomal protein 76)
- ADM (adrenomedullin)
- ABAT (4-aminobutyrate aminotransferase)
- ETF1 (eukaryotic translation termination factor 1)
- CRBN (cereblon)
- ATF2 (activating transcription factor 2)

Down-regulated or lower (89):
CD7, HSBP1, DICER1, DHRS2, HPCAL4, ASAP3, DUSP4, APIP, LHFPL6, CRISP1, BBIP1, CXCR3, BLVRB, IGFBP2, GAR1, DRAM1, NALF2, CHD7, AREG, BMP10, C10orf95, EHMT1, CLDN14, EIF3H, BEX4,
IGFBP1, CDC14A, PIGF, DKK3, ARHGEF18, EIF2S2, ECEL1, BUB1, DMP1, NFE2L2, CLPP, PTGDR, LDLRAD4, DDR2, SRCAP, ATP5PF, ARHGAP11A, SBSPON, XK, BMP15, PIN1P1, ATP5MJ, AGPAT5, AGXT, COPS8,
CCL5, PTPRC, RPP38, CNPY2, CNOT8, DNAJC6, IL22RA1, TDRD3, GULP1, DR1, CDK10, CUL5, BCAT2, BABAM2, CYSLTR2, FAM163A, ATAD2, CNOT3, REX1BD, DHX35, CCDC91, ASMT, CFLAR, ERBIN, WBP1L,
GLP2R, KDR, IGSF3, ACKR4, ASS1, CCDC181, CELSR3, LOX, CENPE, C1orf21, ELK1, PDIA6, RENBP, GRM5
